# Benzethonium Chloride-5 mg/kg in Water-Rat-Heart-5d

Organism: Rattus norvegicus
Source: Enrichr library DrugMatrix
Set type: genes differentially expressed in rat or human cells and tissues after a compound
Resource: https://ntp.niehs.nih.gov/drugmatrix/

Up-regulated or higher (325):
Acadm, Acads, Acox1, Acta2, Actn2, Actr10, Adprhl1, Afg3l2, Agpat1, Agrn, Akr1b1, Akt1, Akt2, Amhr2, Anapc5, Ankrd10, Ankrd13c, Arap1, Arf4, Arf5, Arl2bp, Atp5f1a, Atp5f1d, Atp5mc1, Atp5mc2,
Atp5mf, Atp5po, Atp6v0e2, Atp6v1f, Babam2, Baz1b, Bri3, Bsg, Bzw2, C1qa, Calm2, Calm3, Camk1, Carhsp1, Cav1, Ccdc141, Cd36, Cd48, Cd63, Cdip1, Cdk1, Cep19, Cfl1, Chchd3, Chrac1,
Churc1, Cidea, Cited4, Ckap5, Clk3, Clns1a, Cmc1, Cnot10, Col4a1, Col4a5, Coq10a, Coq3, Coq9, Cox5a, Cox7a2l, Cox8b, Cs, Csrp3, Ctbp1, Ctnnal1, Cxxc5, Cyp51, Ddi2, Ddx27, Decr1,
Dennd5a, Depp1, Dlat, Dmac1, Dnaaf9, Dnpep, Dsp, Dstn, Dynll1, Dyrk2, Ehd1, Ehd2, Ei24, Eif3h, Eif4e, Esam, Exosc4, Fabp4, Fam162a, Fam98a, Fem1b, Fgf9, Fhl2, Fkbp1a, Flna,
Fmc1, Fos, Fth1, G0s2, Gabarap, Gclm, Gipc2, Gja1, Golga7, Got2, Gripap1, Grpel1, Gstp1, H2ax, Hadh, Hadhb, Hcfc1r1, Herpud1, HIAT1, Hibadh, Hnrnpf, Hnrnpk, Hnrnpm, Hspb8, Hspe1,
Idh3g, Igfbp5, Il16, Ilk, Inpp5a, Ints13, Itgb1bp2, Itpa, Jade1, Kcnj8, Kdelr1, Kdelr2, Lamb2, Lamp1, Lamtor2, Larp4b, Ldha, Ldhal1, Ldhb, LOC685548, Lrpprc, Lrrfip2, Lsp1, Ltap1, Luc7l2,
Macrod1, Map3k12, Mapk6, Mcrip2, Mdh1, Mdh2, Mgp, Mif, Miga2, Mlycd, Mmp15, Mpc1, Mpst, Mrpl15, Mrpl16, Mrpl17, Mrpl18, Mrpl27, Mrps30, Msrb1, Mtarc2, Mxd4, Myadm, Nap1l4, Napg,
Ndufa3, Ndufa5, Ndufb10, Ndufb7, Ndufb8, Ndufs7, Ndufv2, Nedd4, Nedd8, Neurl2, Nid2, Nme1, Nme2, Nnt, Npc2, Npepl1, Npm1, Nudt4, Nudt7, Obscn, Osgep, Oxr1, P4hb, Pank4, Park7,
Pccb, Pdia3, Pfkm, Pgam1, Phlda3, Phospho1, Pla2g5, Plcg1, Plec, Pnrc1, Pnrc2, Polr2f, Popdc1, Ppa1, Ppfibp1, Ppp1cb, Ppp1cc, Ppp1r12c, Ppp1r3c, Ppp2ca, Ppp2r1b, Prdx1, Prdx2, Prkar1a, Prodh1,
Prps1, Psma2, Psma4, Psma6, Psmb7, Psmd3, Psmd6, Psme1, Ptcd3, Rack1, Raly, Rangrf, Rcan2, RGD1561181, RGD1563521, Rmi1, Rnase4, Rnasek, Rnf7, Rnpep, Rock2, Rpl10a, Rpl23, Rpl29, Rps10,
Rps6, Rtl8a, Rxrg, S100a13, Scn1b, Scn7a, Scp2, Selenof, Selenow, Serbp1, Sgcb, Slain2, Slc16a1, Slc25a20, Slc25a3, Slc2a4, Slc35f5, Slc38a2, Slco2b1, Sltm, Smpd1, Smurf2, Sod1, Sox18, Spink8,
Sptbn1, Srm, Srsf5, St3gal6, Stard7, Stt3b, Sub1, Suclg1, Swi5, Taf11, Tagln2, Tarbp2, Tbca, Tfrc, Timm10, Timm13, Timm17a, Timm23, Tle5, Tln1, Tmed2, Tmed9, Tmem14c, Tmem256, Tmem65,
Tmem82, Tnni3, Tppp3, Tram1, Ttc19, Tuba1b, Tubb5, Txn1, Txnip, Ube2r2, Ubr5, Uqcrc2, Urod, Usf2, Usp5, Vdac2, Vdac3, Vim, Wdr13, Ypel3, Ywhah, Zfand6, Zfp36l1, Zfx, Zmynd8

Down-regulated or lower (275):
Abhd18, Abra, Abtb2, Acaa2, Acadl, Acat1, Acot13, Adamts1, Adamtsl4, Adora3, Akap17a, Akr1a1, Anapc11, Araf, Arid2, Arl6ip5, Atf3, Atp1b1, Atp5f1c, Atp5mc3, Atp6v0b, Atp6v1c1, Baat, Bach1, Bag3,
Banf1, Bckdk, Bfar, Btf3, Btg2, C18h18orf32, Capn15, Casq2, Cavin1, Cavin3, Ccl2, Ccn2, Ccnd2, Ccng1, Cdk11bl1, Cep85, Cggbp1, Chpt1, Chst10, Ciao2b, Cisd1, Ckm, Clcc1, Clic2, Cln8,
Clu, Coa5, Cog2, Col6a3, Cops4, Cox6a2, Cox7b, Cpd, Cpne3, Cpt1b, Cryab, Csde1, Cul3, Cyp4b1, Dapk1, Ddit4l, Ddx6, Derl1, Dlg1, Dram2, Dus1l, Dusp2, Dynlt3, Ece1, Eef1b2,
Eef1g, Efr3a, Ehd4, Eif2s1, Eif5, Eln, Emc2, Enc1, Esd, Etfb, Eva1b, Faap24, Fam120a, Fech, Fermt2, Fgl2, Fhl1, Foxa3, Fundc1, Gadd45a, Gars1, Gbe1, Gemin2, Ghdc, Glod5,
Glul, Gmfg, Golga4, Gspt1, Gsta2, Hbs1l, Hmga2, Hrg, Hspa8, Hspb6, Ibsp, Immt, Inhbe, Iqsec2, Isg20l1, Itgb1, Jup, Kcna2, Kcnt1, Khk, Klc1, Klf4, Klf9, Kmt2b, Lage3,
Laptm4b, Lman1, Lmcd1, Lmod2, LOC690109, Ltbp4, Mag, Man2c1, Mcee, Med1, Mgat3, Mlip, Mmp14, Mmp2, Mrfap1, Mrpl30, Mrpl41, Mrps23, Mrps35, Mrps5, Mrps7, Mtmr2, Mybpc3, Myl3, Mylk3,
Napa, Ndufa10l1, Ndufb5, Nexn, Ngdn, Nipsnap1, Nlgn2, Nptxr, Pabir1, Pacc1, Palm2akap2, Papss1, Pcca, Pcmtd2, Pcsk6, Pcsk7, Pde4dip, Pdk4, Pdlim3, Pdp1, Pecr, Penk, Perp, Pgap6, Pgm5,
Phldb1, Pitpnb, Pkig, Pklr, Plekhg5, Pln, Plpbp, Plpp3, Pmpca, Pnpla2, Pole4, Popdc2, Ppp1r14c, Ppp4r3a, Prph, Prpsap2, Psmc2, Psmd11, Psmd13, Psmd2, Ptpn11, Pts, Pxmp2, Qki, R3hcc1,
Rai14, Rbbp7, Rbpms2, Rere, Retsat, Rexo2, Rhot1, Rnf10, Rnf114, Rpl10, Rpl6, Rps11, Rps8, Rrad, Rras2, Rrp7a, RT1-Da, Sars1, Scn4a, Sdhb, Selenop, Septin2, Serf2, Serpinh1, Sert1,
Sf3b2, Slc25a4, Slc6a18, Sln, Smad5, Smim7, Sms, Snw1, Snx5, Sparc, Srsf3, Stat3, Dst, Sypl1, Tacr1, Tcea3, Tcf4, Tcp11l2, Tmem126a, Tmem134, Tmem38a, Tmem50b, Tnfrsf12a, Tnfsf12, Tns1,
Tor1aip1, Tpm1, Tpt1, Trim63, Trim72, Trnt1, Tsc22d1, Tspan3, Uba3, Ube2b, Ube2g2, Ubl3, Use1, Uso1, Usp14, Vmp1, Vps51, Washc3, Wdr1, Xirp1, Ybx1, Ywhag, Zc3h15-ps3, Zeb1, Zfp330
